Organism: Homo sapiens
Source: Harmonizome dataset NIBR DRUG-seq U2OS MoA Box Gene Expression Profiles
Set type: drug perturbation
Association: gene-drug perturbation associations by differential expression of gene following drug perturbation
Measurement: gene expression by RNA-seq

Increased expression (41):
MYL6 NTMT1 KRT18 RPL32 MYL2 BSG RPL37 C19orf33 MVP BLOC1S1 LGALS1 RPS10-NUDT3 SERP1 LMNA GUK1 LSM7 CCNI DDAH2 RPL11 MZT2B HSPB1 TMEM160 RPLP2 RPL36 RACK1
PRRX2 CISD1 TNNT1 TGFB1I1 RPL18A NDUFA3 RPL35 RPL18 TBCB GSDMD SELENOW RPS19 FKBP2 SNRPD2 RPS15 UBE2C

Decreased expression (13):
TPM1, MTHFD2, NPTN, TAF9, EIF2AK2, EIF3E, RAN, STARD7, NDN, TMEM167A, AFG3L2, NOLC1, ACTG1

Gene set: AB-40-HA80_1uM
Dose=1uM, Metoclopramide, Dopamine Receptor Antagonists targeting DRD2 (Novartis, 4168)
Link: https://pubchem.ncbi.nlm.nih.gov/compound/4168
